Gene set: Hnrnpa1 U2Af2 Association Alu-Derived GSE83923 1
Species: Homo sapiens
Database: Enrichr library RNAseq Automatic GEO Signatures Human
Study: GSE83923
Set type: genes differentially expressed between conditions of a GEO RNA-seq study

Up-regulated or higher (250):
HDAC2, ETFB, IKZF3, PCCB, CPSF3, HSPB1, ECD, GAMT, FGF23, NDC80, PRDX5, TUBB, NMI, PSAT1, MRPS11, WDSUB1, FBLL1, THNSL2, DGUOK, HSPD1, FARSB, KPNA2, UBB, MYL12B, IMPDH2,
PPP1R7, TMSB10, RRM1, COX7B, PAICS, DDX1, NUCLEOLIN, RNASEH2A, SKIC8, OLA1, ANXA6, HLA-DRB5, PCBP1, ETFA, EPRS1, MCM4, PCK2, IMMT, ACTR2, AC007325.4, SUCLG1, ZNF503, MYL12A, CDR1, ROMO1,
AIFM1, CTSH, EIF3I, NDUFV2, DNPH1, GSS, GABARAP, SUMO1, COX5B, MTHFD1, MAGED1, BTBD9, ATP5F1A, CEBPZOS, IAH1, MGMT, RASGRP3, ASNSD1, MAP2, CCDC138, TFG, MRPL24, UCP2, CCT2, PSMD1,
TXNL1, CSRP2, VRK1, HSD17B4, CPT2, SNRPD1, FH, NIBAN1, ANXA2, COPS9, SARS1, MCM5, NANS, BCAT1, LDHB, AAMP, ANKRD1, HS1BP3, ATP5MC2, HADHA, DARS1, RPS9, UBC, ALDH9A1, AARS1,
ASNS, CCT7, PEX11G, ECI1, DDX18, ALDH7A1, MTHFS, PDCD4, PHGDH, RPRM, EIF3K, MYL6, HOXC11, RP11-325O24.5, DCTN1, HSPE1, GDF1, PCLAF, PNMA6A, MDH1, MAFF, ACTR10, MTX2, NDUFS1, WDR12,
CAPNS1, LRPPRC, EIF5B, NIF3L1, CPVL, FBXO4, ARPC2, KHK, ATXN10, PPP1CB, BCKDHA, CKLF, PMAIP1, PRIM1, XRCC6, MZT2B, ALDOA, MCM2, ECHS1, HADHB, APOBEC3C, BPNT1, SNRPG, PDHA1, TK1,
NOP58, UQCRC1, GSTO1, CIRSR, SSB, MRPS9, VIM, PCNA, BABAM2, STAG2, COPG2, HACL1, HAAO, PRDX2, ATIC, ARPIN, IFI27L2, MRPS31, LYPD1, ACAT1, DYNC1I2, GSTP1, ECH1, RPA3, HAUS1,
CD47, MSH2, ARRDC4, MCM6, PMVK, HPF1, LMCD1, NIPSNAP1, NUP37, GMFB, ANXA5, ATP5MC3, TST, TUBA1C, ALKBH2, MPV17, SCRN3, PSMA4, NDUFS2, HAT1, SND1, HIBCH, ATP5PB, SULT1A1, SF3B6,
TUBB6, FAH, TUBA1B, RP11-577H5.5, AS3MT, CHMP2A, TRAPPC6A, TUBA1A, ABHD14B, RIMBP3, TXNDC9, MRPL40, GNAO1, CHCHD5, SMARCA1, MMADHC, MAGED2, CCT4, LRRC42, CYP20A1, DYNC2LI1, RBM3, TKT, MT1X, SEC23B,
EIF4EBP1, HIRIP3, GAPDH, UQCRB, XRCC5, SDSL, CTC-435M10.3, MED18, PSMD14, SMYD3, CYBA, ATP5F1B, FUS, GOT1, IDH2, ACTR3, MDH2, ESD, RTCB, MZT2A, RPL3P4, RPS27A, MSC, NDUFB3, LTA4H

Down-regulated or lower (250):
SULT1A3, UPK3BL1, ANKRD36, SAP25, MRNIP, ADGRV1, CES3, PRDM15, RP11-231C14.4, PDIA2, ABCA7, ZNF266, NDOR1, NRARP, CLK2, ALOX12P2, AFG3L1P, TOP3B, RP11-124L9.2, QSOX2, AGAP9, MROH6, NKTR, RP11-392E22.9, RP11-726G1.1,
CCDC144BP, CGN, HERC2P9, KLF15, SNAPC4, IDUA, GOLGA8B, TMEM145, BAHCC1, MTRNR2L1, ADARB1, RHPN1, H4C14, RP11-1212A22.1, COL11A2, ZDHHC11, CSRP1, BIVM-ERCC5, HLA-DQA1, CHKB-CPT1B, PCNT, NPDC1, TTLL3, PCLO, ZNF276,
SLC9A3, KCNAB3, RP11-777B9.5, SRP9P1, KMT2C, EGFL8, RUNX1, RP11-315D16.2, CPT1B, KMT2B, CICP14, HSF4, PCSK5, HECTD4, DST, RP11-244E17.1, H3P6, COL27A1, TIAM1, CEACAM19, DPP7, SYNE2, EME2, AC010970.2, STAG3L5P,
LRRC37A4P, RP11-274B21.3, HERC2P3, ZNF91, NBPF20, PTCH2, SEC31B, TUBGCP6, ANKRD30BL, DIP2A, ZNF83, PLEKHM1P1, LMTK1, MLXIPL, PLXNA3, MAN2A2, AP000769.1, MPP3, COL6A1, STUM, CCNL2, RHBDL1, CNKSR1, PKD1, NPIPB5,
SFT2D3, SENP3-EIF4A1, KLHL17, HOXB3, GTF2IP13, CNTNAP1, HDAC10, WDR27, EGR3, AGAP6, KIAA1328, JAG2, MTRNR2L11, WASH5P, KHDC4, SLC12A7, DOK3, SMG1P7, ARPC4-TTLL3, MACF1, OAZ2, ZFHX3, RSRP1, GOLGA8A, PABPC1L,
LTB4R, NAIP, CELSR3, ZNF251, NBPF12, RTEL1-TNFRSF6B, H2BC12, CDK11A, TENT4A, LDOC1, SMG1P1, ZDHHC11B, TRAPPC10, MROH1, KMT2D, CBS, NOTCH1, RP11-274B21.2, TNFRSF13C, REPS2, NPIPB3, YJEFN3, AMH, H2AC18, PILRB,
SETD1B, PLCG2, BRD9, NBPF9, FAM157A, PAXBP1, TSPAN7, ANKRD36C, MTRNR2L6, SMG1P3, RP11-22B23.1, PGGHG, RP11-206L10.2, AP1G2, PKD1P1, GSG1L, NPIPB4, MAMDC4, MUC16, ETV4, NSUN5P1, CH17-472G23.4, GIGYF1, LAMA3, MIGA2,
RP11-514P8.6, NBPF11, SP8, TAF1C, PLXNB1, PPEF2, CH507-9B2.5, UNKL, LTB4R2, CAPRIN2, RYR2, ANKRD19P, LENG8, OBSCN, GABBR1, TPM2, MAPK8IP3, H4C15, GNB3, PNPLA7, LDLR, NBEAL2, STARD9, ABCA2, HERC2P2,
RTEL1, NOVA2, ZNF22, LIME1, LRRK1, CCDC78, HS3ST4, CELSR1, TRIO, MTRNR2L8, PKD1P6, MTRNR2L12, LLNLF-173C4.2, JMJD7-PLA2G4B, PEDS1-UBE2V1, SCNN1D, ZNF331, USP32P2, AL589743.1, NPIPB11, ACAP3, MICAL3, CLCN6, ICAM5, SEMA6C,
GOLGA2P5, RP11-958N24.1, SZT2, FGFR3, NPEPL1, WNK4, AGAP4, WDR90, CH507-9B2.3, C21orf58, LRP8, IQGAP3, KIFC2, RGPD6, CEBPE, AHNAK, INPP5E, DDX12P, SHANK3, RP11-384K6.6, CCDC57, PI4KAP1, BRICD5, FAM156A, H2AC19
